BRD-A18497530_EI-293_HCC515_6.0_h_10.0_um
Homo sapiens, Harmonizome dataset LINCS L1000 CMAP Signatures of Differentially Expressed Genes for Small Molecules

Set type: small molecule perturbation
Association: gene-small molecule associations by differential expression of gene following small molecule perturbation
Measurement: gene expression by L1000 assay

Increased expression (72):
APLP2, ASPN, TMSB15A, COL1A2, CPM, XCL1, RGS16, SST, TNFSF10, CDH1, EGFL6, DEPP1, DPP4, LAMP3, SLC2A5, ENOSF1, LOC100505650, COL11A1, HLA-DQA1, ST14, ALDH5A1, CRABP2, GADD45B, ATF3, APOC1,
ALOX5AP, EIF5A, MSR1, FOS, COL3A1, CHI3L1, CXCL10, SELENOP, XIST, SCG2, CD177, NEAT1, CCL4, MMP10, CFB, SCPEP1, SFRP4, UCHL1, PLA2G2A, CD47, MME, S100A9, EGR1, ORM1, MXRA5,
NUPR1, PGGHG, AEBP1, EFEMP1, VTCN1, 1060P11.3, DOK5, HEG1, KRT19, CP, DUSP22, DHRS3, ALOX5, TMEM45A, THY1, PAPSS1, LRRC15, TPD52, SLC5A6, CD52, VSIG4, PRTN3

Decreased expression (145):
POLR1C, CRY1, POLG2, CDC25A, SPRY2, WAC, MGLL, NUP62, ARID1A, TOB2, ZNF217, DBF4, DNAJB1, PHLDA1, FAM222B, NDC80, IMP3, NET1, PWP1, KLF4, ZC3H4, PATZ1, RPS11, CHERP, DLK1,
SGK1, RAP2B, HOMER1, UTP3, SIRT1, GGNBP2, SETX, ADO, CXCL3, TGIF1, HK1, ACBD3, ZCCHC8, ZBTB1, JMJD1C, PLK1, JADE2, PELO, JMJD6, IRS2, TBP, CXCL2, MARCKS, MAPK6, ADNP,
RPP38, CXCL1, PPIF, KDM2A, F2RL1, SOX4, WEE1, XBP1, SCAF8, SACS, BAG5, SERPINB5, EIF4B, DUSP6, RNMT, INTS5, SFRP1, NAV3, BST2, CASP3, SYNJ2, WAPL, DUSP4, TIMM9, MCL1,
CEBPZ, DKK1, CDKN1B, SPTLC2, CEP76, FRAT2, CHIC2, PIK3C2B, RGS2, SLC19A2, SMAD3, FBXO5, TGFBR2, TFF3, TFF1, CXCL8, WIPF2, DUSP7, PROM1, RANBP2, AURKA, SLC20A1, SMAD7, PLK4, PIK3R1,
PLK2, CCNA2, SMG8, USP1, KDM5B, CHSY1, DNMT3B, KIFBP, CEP170, ARL4A, CCNF, HMOX1, BLCAP, FOSL1, SECISBP2L, DDIT4, TESC, ABL1, CDK7, DUSP1, CLPX, IGHMBP2, ARID4B, CDCA4, DYRK1A,
FA2H, SUV39H1, LMO2, CSTF1, RIOX1, RBM15, PPP1R12A, TCN1, MAD2L1BP, MRPS30, TSC22D2, SLC7A1, IGFBP4, TIPARP, ELK3, KEAP1, BCL10, AGR2, FEM1B, HAUS3
